Gene set: CPC001 PC3 6H-nnc 05-2090 hydrochloride-10.0
Species: Homo sapiens
Database: Enrichr library LINCS L1000 Chem Pert
Set type: genes differentially expressed after treatment with a drug or compound
Resource: https://clue.io/

Up-regulated or higher (22):
ADH5, ALG12, ATF7IP, ATP1A1, AURKA, BCL6, CLDN7, CNPPD1, CPNE6, CRY2, EMC7, IGHM, KRT84, MNAT1, NOP14-AS1, NOTCH1, PHKB, PTK2B, SMC1A, SMYD3, SNTB2, VAV3

Down-regulated or lower (17):
ABCA5, AHCYL2, CACNA1I, CAPRIN2, CD4, CUL9, FKBP14, GFAP, GNG5, HUNK, IMPG1, ITCH, ITGA8, KRT16, NCK2, NPRL3, PIGB
